Screen: Cell-essential genes in COLO 678
Species: Homo sapiens
Database: BioGRID ORCS
Description: To identify gene hits at an FDR < 0.05, ORCS estimated FDRs for the CERES Avana dataset using customized gold-standard positive and negative sets of genes. The custom positive set included genes essential in at least 90% of cell lines in both the CERES Avana dataset (PMID:29083409) and the 10 lines included in Bertomeu et al. (PMID:29038160). The custom negative set included genes essential in zero cell lines from one of the two datasets and in <=10% of the other dataset.
Cells: COLO 678 (Colonic Cancer Cell Line)
Setup: Timecourse, 21 Days
Phenotype: cell proliferation
Library: Avana (CRISPRn, knockout, Cas9)
Format: Pool, negative selection
Genes scored: 17670
Analysis: CERES
Hit criterion: Score.2 (FDR) < 0.05
Study: Meyers RM (2017), PMID 29083409

Hits (1540):
PSMA6, PHF5A, SNRPD1, RAN, YRDC, SARS1, TBC1D3C, PRPF19, SF3A1, PSMA1, POLR2L, DDB1, SNRNP200, RNGTT, PSMD7, SNRPF, POLR3B, PSMA3, DONSON, RPL37, RPL12, EIF2S1, LSM2, VCP, PSMB3,
PSMD14, WEE1, SF3B5, SF1, MMS22L, SMU1, CHAF1B, PAFAH1B1, XAB2, GINS2, TXNL4A, YARS1, CDC123, SNU13, FARSB, RPL18, ANKLE2, POLR3A, CCT3, PUF60, NEDD8, PSMB6, KPNB1, RRM1, PRPF8,
ETF1, CDC45, SNRPB, NARS1, RPS20, PCNA, INTS11, SF3B3, RBM22, COPB1, HNRNPK, RUVBL1, ATP6V0C, POLR2I, AARS1, BUB3, NUP43, POLR2E, XRCC6, PSMA5, PLK1, RPL3, PPWD1, LRR1, NEDD1,
WDR43, CDK1, CDCA8, PSMA2, POLR1C, SS18L2, ATP6V1B2, CLP1, RPS11, PSMC3, MTBP, RUVBL2, SRP54, KARS1, NCAPG, POLR3K, PRPF31, RRM2, DNAJC17, ANAPC11, UBL5, BRF2, XPO1, RPA1, POLR2A,
SSRP1, DYNLRB1, PRELID1, KIF11, SPC24, RPS29, VPS25, CIAO3, UTP4, SF3A2, MED30, COPB2, DHDDS, THAP1, ALG11, MAK16, CENPW, ZMAT2, MTREX, ESPL1, RPS9, UBE2M, PSMB5, RACK1, CNOT3,
TCP1, RPS13, TARS1, RPL27, U2AF2, POLE2, RPL11, SEC13, RPS6, EIF3CL, WDR82, CHMP6, GINS1, ERH, DBR1, NUP93, CAPZB, SFPQ, DPAGT1, NUDT21, SBDS, CPSF1, TRMT112, COPS5, MCM5,
EIF3D, TOMM22, CDC20, RPL23, RNPC3, CCNA2, YPEL5, CTCF, SNRPE, U2AF1, COPS3, LUC7L3, POLR1A, RPS16, EEF2, POLR3H, SNRPD2, MASTL, CDC27, NIP7, RABGGTA, CDC7, EIF3I, GNL2, SRSF3,
RPL7, MVK, ELOB, RPL10A, UPF1, RPL14, ATP6V1G1, COPS6, CCT4, DDX49, UBTF, GSPT1, PSMA4, NUS1, SNW1, CDK7, SF3B4, SENP6, MED11, UTP20, WDR74, POLR2B, WDR12, CWC22, FAU,
ANAPC2, RANGAP1, NUP85, NLE1, SNRPA1, BUD31, TANGO6, RPL4, POLR2J, MDN1, HSPA9, PCBP2, DDX41, PSMD6, GEMIN5, SRSF7, TBC1D3H, RACGAP1, OSGEP, SLU7, TONSL, POLR2F, ATP6V1F, THOC7, DTYMK,
EIF5, CHMP2A, TUBB, INTS9, CDC23, DYNC1H1, RCC1, DTL, DUT, ATP6V0B, CCDC86, POLR2D, DHX37, CSNK2B, PRIM1, PSMB2, CFAP298, TRNT1, PSMB4, EIF3A, YJU2, RPL8, PES1, CLNS1A, POLA2,
CARS1, HARS1, COPG1, GTF2B, RAD21, SUPT6H, QARS1, DYNC1I2, BUB1B, PPP1R12A, TUBGCP2, PRPF38A, RPLP2, SAE1, CHD4, RPAIN, RPL5, PELP1, SSU72, MED8, RAD51, SNAPC1, FBXO5, POLR2C, AURKB,
RPS19, TRAPPC3, DDX56, HMGCS1, RPL18A, RPL9, SF3B1, NUTF2, SNRPG, SMC2, IARS1, GPN1, CDT1, SBNO1, ISY1, NDC80, POLD3, MCM7, EIF4A3, EIF3E, VARS1, PRC1, RBM25, IK, RPF2,
RAE1, TRAIP, SDE2, TAF1C, CHERP, PFDN2, PSMA7, MIS18A, NPLOC4, COPA, PRMT1, TTC27, PSMD13, RPL24, HSPA5, NOP58, MCM4, TRRAP, ZMAT5, COPS4, TOP2A, TSR1, CDK9, SACM1L, NUP133,
CDC16, CHAF1A, DDX54, CDC5L, BIRC5, RPL31, UTP15, POLE, CDC37, CKAP5, TINF2, EIF2B2, POLD1, SRSF2, CRNKL1, TAF6, RRS1, INTS1, SNRNP35, PRPF38B, CPSF2, ECD, RPL32, WDHD1, BUD23,
ARIH1, GUK1, MED4, CENPN, RFC2, RPL13, MYC, HAUS1, LTO1, RSL24D1, FOXD4, GINS3, SEC61A1, SYMPK, PDCD11, RPS14, CCT2, EIF3M, NACA, FBL, HNRNPC, NCBP2, RPS24, AURKA, CENPK,
TPX2, RPS15A, POLR3F, NOP56, PWP2, RPS8, ATP6V1A, SNRNP25, ABCE1, SNRNP70, ST20-MTHFS, CRCP, TOE1, ORC6, TBCB, SPC25, RPL35, ATP2A2, LSM3, DHX8, USP5, RPAP1, DNM2, SNRPC, WDR18,
ACTL6A, PMPCA, METTL16, WARS1, ECT2, SNRPD3, PSMD1, PDRG1, SF3A3, SUPT5H, ELL, LSM7, TTK, RSL1D1, RPL19, STX5, URB1, IMP4, LARS1, TIMELESS, NOP2, RPL17, NIFK, OR4F4, CACTIN,
EIF3G, YJU2B, RPLP0, WDR1, PSMC6, SPOUT1, GAPDH, LSM8, MARS1, SNAPC2, RPS12, NCBP1, GINS4, MCM3AP, RPS25, TFIP11, RPA3, SAP30BP, SRBD1, VPS28, NFYB, KIF23, SLC39A7, AIRIM, RPL26,
HSPE1, DDX55, HAUS5, NXF1, NUP205, EIF2B3, COPZ1, RBM8A, ZNF830, NOL10, SNRNP27, RRP12, TMED7, MAD2L2, PSMD4, POLR1B, CPSF4, RPL27A, CPSF3, NAPA, CSE1L, TNPO3, CLTC, PSMD2, MRPS21,
CDC40, DHX15, INTS3, ARL2, RPS27A, ISCU, RABGGTB, PRPF6, IPO13, RPS28, PDCD2, SRSF1, COPS8, RPA2, TSG101, AKIRIN2, EIF3B, WDR75, MCM2, SOD1, GTPBP4, THOC5, ANAPC4, KAT5, PSMB1,
JAZF1, SMARCB1, UBA2, ANKRD20A2P, RPS17, PMF1, FNTB, SMG1, NUF2, CCND1, BYSL, KIN, PLK4, ARCN1, WDR77, DAD1, SNIP1, TOP3A, NUP160, TICRR, IPO11, SRP72, MAT2A, CTDP1, UBR4,
GRB2, EXOSC4, TXN, EIF4A1, WBP11, EXOSC6, MIS18BP1, FCF1, GTF2A2, UFD1, UQCRH, SNAP23, THOC1, PSMD3, HNRNPH1, SF3B2, EFTUD2, ALDOA, SUPT16H, LTV1, NUP98, ALG2, RPP21, AHCTF1, ELP6,
PSMC5, PRPF4, LSM4, NMD3, KRI1, RPL37A, TAF7, NSF, UBE2N, GPN2, NRDE2, PHB1, NOB1, UTP3, KRAS, PMPCB, RFT1, ATF4, RPL7A, PPP1R10, NFS1, GRWD1, SCFD1, EEF1A1, RBBP5,
GRPEL1, RBM39, YKT6, ALG14, RPL23A, NCAPH2, HEATR1, RPS18, EIF3H, BORA, SNAPC5, CUL1, KANSL3, XRN2, SART3, GPS1, ELP3, DDX24, UBAP1, KRABD5, WDR55, NFYC, NOL9, KRTAP4-2, TBCD,
H3C15, SRRM1, NUP214, ZPR1, USP36, SEH1L, POP5, ACTB, DCTN6, EIF1AD, SYF2, CCDC174, NDE1, TUBG1, IFITM2, PSMC1, TBCC, H2BC11, DCTN5, RBM17, PPP1R8, ZNF492, CYCS, ZNHIT2, DDX10,
UPF2, MRTO4, NOC3L, TERF2, CNIH4, TTC1, TPR, DARS1, NAE1, NVL, TUBGCP4, WDR5, AQP7, SKP2, RPL28, CCT8, EIF2B4, HAUS6, RBMXL1, SRP14, ALG1L1P, RPS3, PPP4C, POLR2G, TUT1,
RRP7A, RFC3, ESS2, NUP62, EBNA1BP2, POLR3E, HYOU1, RBBP6, UBE2I, PPIL4, UBA3, ILF3, DHPS, ELP5, INTS5, PSMD11, TLN1, AGAP6, RRN3, PPIL2, USP8, RPL36, VPS13D, NUP88, XRCC5,
RBM14, BRF1, UBE2L3, EXOSC2, ELP1, PSMB7, GARS1, CIAPIN1, VHL, PAM16, MTOR, PPARGC1B, PAXBP1, NCAPG2, PLRG1, GGTLC2, DDX47, SON, AFG2B, PAF1, RPL6, EXOSC5, TRIAP1, RPP30, MYO1H,
TAF5, ZNF559, POLR2K, PPP1R2, SRSF11, NELFB, NOP16, PABPC1, PRPF3, NAA50, DDX11, NOP14, RBM19, SF3B6, RBBP8, PHB2, ESF1, TRAPPC8, PREB, FIP1L1, PTPN23, TSPYL5, EIF3F, GBF1, KNL1,
RPN1, CCNB1, GPN3, PSMG4, CHMP7, CTNNB1, CDC6, RPS2, PFDN6, RIOK2, POTEG, CENPT, SLC7A6OS, PRMT5, HINFP, SNAPC4, SMN2, POLR2H, MTRNR2L1, KAT8, MCM6, NOP53, SMG5, DPH3, PCID2,
NOL12, ACTR6, CDC73, YARS2, ACTR8, SPRTN, DDX27, OSTC, RFC5, URI1, REV3L, ZNF676, TRPM7, LSM6, IPO7, PABPN1, KRR1, RPP40, MED22, SRP68, HDAC3, WDR26, SART1, VIRMA, ZBTB11,
ATP6V1E1, CEP131, NAT10, TBP, OR7A17, WNK1, TICAM2, MED6, RTCB, DDX23, OGDH, GTF2E1, RPS5, MPHOSPH10, SNF8, TOMM40, MED7, ATP1A1, RGPD6, YBX1, DHX16, CHEK1, BMS1, NSA2, ANAPC1,
HSPD1, TRAPPC11, PCF11, TRAPPC1, INTS4, NRBP1, GJA3, POLR3C, SMC3, URM1, NCAPD2, GGPS1, NOL8, RPS15, DDX42, PI4KA, SAP18, ANAPC5, PPAN, SPCS3, BOP1, BRIX1, AQR, SEM1, CSTF3,
MDM2, FAM25G, RNPS1, SEC61G, GTF3A, MAD2L1, EXOSC8, POLR3D, DMAP1, HYPK, PSMD12, EPRS1, EIF2B1, PPP1R7, RIOK1, CENATAC, ARF4, EIF4E, MFAP1, C19orf53, ZNF253, HAMP, GTF2A1, PPIL1, SLC35G6,
CHTF8, ATP6V1H, AFG3L2, NCAPH, C9orf78, WDR3, SNAPC3, RMP64, IMP3, RANBP2, SKP1, NOL6, CENPH, NOP10, SEC16A, RPS3A, NCAPD3, MED9, EWSR1, PRELID3B, BANF1, CHCHD4, RBM42, ILF2, TARDBP,
MED26, NUDC, DDOST, PPP1R11, IFITM3, EIF4B, OR4N2, RPE, UBIAD1, HNRNPU, CSTF1, HNRNPM, TRAPPC5, DBF4, RPLP1, NDUFS5, BRD4, PCBP1, BUB1, RPL36AL, GAK, RPL38, RPS7, TOP1, OLFML3,
ARGFX, TUBB8, SASS6, SPDL1, ACIN1, POLR1E, WDR70, TMA16, PPY, NRF1, PSMC2, ABCF1, MEPCE, LRRC37B, SMG6, MRPL21, KLC2, PSMC4, SNUPN, GLE1, INTS8, TUBGCP5, EXOSC7, ZNF284, SFSWAP,
OTOP1, SPCS2, OIP5, GTF3C2, BAP1, EXOSC10, GTF2E2, DDX18, TBC1D3B, RPL15, LYRM4, HMGN2, NAA15, PYROXD1, ZC3H18, PNN, GOSR2, INS, TOMM20, RPAP2, CCT6A, TPRKB, RNMT, UTP11, RBM28,
PGAM1, EFL1, SUGP1, TOPBP1, TNNT2, MIS12, EIF4G1, EP400, COPE, KRTAP5-7, PSMG2, RPTOR, MPHOSPH6, RPN2, INCENP, LCE1C, TEX10, ZNG1B, BANP, VMP1, INTS7, CIAO2B, CDK11A, CDIPT, MYBL2,
PDAP1, SLC9B1, ACTR10, MED18, LENG8, PAK1IP1, EXOSC3, CHMP1A, FMC1-LUC7L2, KRT10, NUP155, CRIPTO, NUP54, MED17, DCTN4, PRPF40A, LONP1, SMC4, GTF2H4, H2BC13, CEBPZ, POU5F1B, SHQ1, DDX6, SNRNP40,
SMNDC1, ACOT12, TAF2, RPP14, PHAX, HAUS4, AHCY, CEP192, FARSA, NUP107, TSEN2, CUL2, TBL3, POP1, SPDYE1, TTI1, TMED2, THOC3, CIAO1, RNF14, CENPA, PLA2G10, GNL3, MYBBP1A, UTP18,
NBEAL1, U2SURP, GTF3C1, ZC3H8, ATP5F1E, TRAPPC4, METTL14, RAC1, PRSS50, PSMD8, ZFP90, TFDP1, DSCR4, RTTN, EMC7, SUPV3L1, GMPPB, PKMYT1, DPPA3, RTF1, RPL7L1, CFL1, HMGCR, RBBP4, CCT5,
OR2T3, DNAJA3, RPS23, SDAD1, DR1, FGF10, COPS2, ZNF574, ERCC2, MOCS3, GOLGA8K, CFDP1, RPSA, HIRA, AHCYL1, CTU2, H2BC14, POLD2, NUBP1, CMPK1, GOLGA6A, EMC3, FNTA, BCL2L1, SETDB1,
DDX20, CPSF6, TBCA, SSBP3, RBX1, CYP2A13, TERF1, ATP5MF, METTL3, NOL7, ZBTB17, GALP, NAA25, ORC1, NOC4L, GOLGA6L6, CSNK1A1, PELO, VPS41, RPL34, BCLAF1, CCNK, SPRR2G, ZNF207, SRCAP,
FAM32A, PSG6, SPATA31A6, RANBP1, TPT1, TUBGCP6, ASF1B, PPIE, MED21, HOXC10, CPNE7, RTF2, POLR1F, TIMM44, OR4K1, HJURP, SGO1, ALG1, EIF2B5, SKA3, OR5K2, AFG2A, DHX33, DSN1, USP7,
CINP, CAMLG, TSEN54, SEC63, CXCL14, SDC1, OR1J1, ZNF468, TFRC, NPIPA1, LIN54, DCLRE1B, ZNF816-ZNF321P, GTF3C5, RBAK-RBAKDN, LSG1, HGS, ZSCAN20, CDK2, NSMCE1, CHCHD1, OR2M3, MRPL33, STX18, FAM133B,
EIF6, SGF29, VAC14, NDUFB3, EEF1B2, RUMY2, HAUS3, WDR33, DCTN1, SULT1E1, 729574, ARMC7, PFN1, GET1, ELAC2, ZNF442, PPP1CB, OR6F1, NUP153, DDX19A, TMEM258, METAP1, SIN3A, DPPA5, PPP1R15B,
RAD17, LSP1, FAF2, TAF10, NAA35, ETFB, HLA-C, PSMG1, MAEA, SLC25A3, GET3, ZNG1C, PSG8, NOC2L, NOPCHAP1, RPS27, OR1E2, RARS1, NPM1, PPRC1, DNAJC8, RPL17-C18orf32, STAT5A, KRTAP9-8, TMSB10,
BDP1, RPS19BP1, SDHD, PYM1, KCMF1, DDX59, GTF3C4, CR1L, PIK3C3, TIMM10, LETM1, PPP2CA, ATP6V1C1, GTF2H1, VMA12, RNF25, MED27, NHP2, USP39, LINC03124, OR1D2, COX17, TCF7L2, MNAT1, ZFP69B,
GMNN, KDM2A, SLC4A5, CTR9, ITGB5, EIF1, SDHAF2, DPY19L2, ORC3, PFDN1, UBE2Z, CEP85, UBQLN4, FAM86B1, DDX46, NUCB1, GAB2, TCOF1, SRRT, JHY, DDX51, KRT31, TIMCC, UBA52, PGD,
TSSK4, PRDM10, EEF1G, RCL1, MRGBP, DENR, ATXN10, LCE2A, EIF4G2, ADNP, NDOR1, PRRC2A, PSME1, KIF20A, GSTT2B, CNOT2, WTAP, CCL16, STIL, ATP6V0D1, PRAMEF12, CTC1, LRRC37A3, EEF2KMT, YAP1,
PNKP, SLC7A8, CNN2, GOLGA6L1, RAC3, EIF5A, TREML2, TTF2, ARID3A, NBPF3, NOL11, CHMP5, USP37, SMARCE1, AGAP5, UBE2D3, RRP1, HSPE1-MOB4, ANLN, BHMT2, MRPL10, DDX19B, DDX5, EXOSC9, FOXM1,
PNISR, EGLN2, CA5A, GTF3C6, GSDMA, RAD51D, UBE2H, YY1, NOS1AP, FMO1, ACTR1B, TPI1, PTMA, LRRC15, NPAT, OR8D1, CEP68, H2BC6, CCDC59, RRP15, SLX9, CACNB3, NSMCE3, SRSF10, CWF19L2,
USPL1, TAF1B, TMED8, TAF13, TUBA1C, ITGAV, RPAP3, PDCD6, TRIM49C, FRG2, ZNF577, XPO5, NELFA, RIPK3, MTRNR2L8, ACTR1A, OR7D4, ZW10, HMGA1, SARS2, WDR7, EPN3, PPP1CA, CDK4, KRT79,
RFC1, HAPSTR1, NMT1, SMC6, ZBTB35, TUBGCP3, LIN52, CCNH, POT1, MYADM, SRP19, DCTN3, MARS2, SDHC, PHF12, NOP9, GZMH, PPP6C, CWC27, ADSL, SLC16A3, STRN, SPTLC1, H2BC4, TCL1B,
ERCC3, CRACD, PDE4DIP, GOLGA8R, CEP43, TBC1D16, ZNF862, GEMIN7, AP2S1, EIF2S2, RAD51C, GOLGA6L10, SRSF6, PSMG3, H3-5, ACTR2, GEMIN4, ABHD17A, ANKS6, E4F1, CBLN1, STRIP1, WDR73, VPS18, PCDHGA7,
GEMIN6, PRAMEF17, LENG1, TGS1, PTCD3, CYP4F11, ECT2L, ZNF317, MED28, PPA1, KRTAP10-9, GRAMD1A, E2F6, TBC1D29P, MYH9, MCM3, CRLS1, GAR1, HOXD13, PPIAL4D, FOXC2, TRIP13, BBS9, OR4S1, OR4F21,
DLG1, CTAGE9, MED1, KIF14, SLC39A10, SURF6, HCRTR1, HAPLN2, INTS2, PGS1, NAA20, C1QTNF4, OR51E1, NUDT4, MRPL43, CCT7, MRPL45, TNNT1, LSM11, IYD, CREBBP, NKAPD1, CBX1, MED10, KLHL11,
TBCE, CADM4, RPL29, TUBB3, BCL9, MRPL53, PF4, AP2M1, BARD1, OR8A1, TP53RK, STIMATE-MUSTN1, AAMP, SUMO2, GTF2F2, POLR1H, COX5A, EXOC3, RNF20, BNIP1, MRPL39, DDX39B, PC, KLF5, TEDC1,
PSD4, FKBP8, YEATS4, OR4E2, KTI12, OR10C1, FTSJ3, SLC35G3, RFFL, TTC4, RPL41, TMEM184A, RFC4, KRTAP5-3, USP10, ATP6V1D, NUCLEOLIN, MTPAP, CWC25, ITGB7, CENPE, ZNF763, PKM, ZCRB1, CPAMD8,
TARS2, CHGA, PPIA, CMKLR1, ZNG1E, CLDND1, MTRNR2L3, CAND1, BTBD9, CLCC1, FDPS, ZNF687, TRIT1, CCAR1, TELO2, MCMBP, CHMP3, USH1G, SINHCAF, UTP23, RPL30, INTS14, KIF18A, OR2T33, ISG20L2,
FRG2C, DCAF6, ALYREF, DCTN2, KRTAP10-1, ANKRD36, CNTNAP1, FBLIM1, PLEKHG3, XRCC3, TRMT5, DHFR2, CCDC159, CAMKK2, MED19
